Gene list: Mesothelial-To-Mesenchymal Ascitic Fluid-Isolated Mesothelial GSE84829 1
Species: Homo sapiens
Database: Enrichr library RNAseq Automatic GEO Signatures Human
Study: GSE84829
Set type: genes differentially expressed between conditions of a GEO RNA-seq study

Up-regulated or higher (250):
PAG1, SH3BP1, OAF, RP5-850E9.3, LYSMD2, SUSD3, CMTM7, BEND6, CAVIN3, RUSC2, CCL2, RP3-403A15.5, MLKL, SNAI2, SEPTIN6, CCN3, FOXF1, F2R, BCL2A1, ERFE, JUNB, FAIM2, THBS1, TWIST1, ETS1,
CCDC71L, MAMLD1, CLEC2D, KRT79, STC1, PAPPA2, PREX1, IER2, CXCL1, COXFA4L3, NRIP1, IL15RA, NRROS, CACNA1C, ECE1, PPARG, IMPDH1P10, PLOD3, GBE1, SLC7A11, ARHGEF2, NAB1, INSYN2B, CCL20, KCNG1,
RRAGD, TPBG, MTHFD2, CXCL6, LMO2, CDR2, NPTX2, TSHZ3, PHLDA2, SAMSN1, CACNA1A, ZC3H12A, TXN, SLC39A14, TFEC, SPOCD1, ADGRE4P, TNFRSF6B, UPP1, FAM20C, PTPRN, PDGFRA, ST6GAL1, AMIGO2, ANGPT1,
HK2, TMOD2, PLAUR, ADAMTS6, BEST1, COL6A2, SPATA13, PDE4B, MAPK13, MAFF, TAP2, SMIM3, NRP1, IRF8, CDCP1, NFATC2, HLX, LAMB3, CBS, ANP32B, RP11-415I12.2, RASA3, TIMP4, SHMT2, GDF15,
TNS1, CLIP2, RP11-495P10.9, SYN1, ITGA11, SCG2, GTPBP2, ARRDC3, SLC7A5, PTGS2, SERTAD2, TIMP1, KCNK13, OLFML3, PMAIP1, VEGFA, OSBPL6, BHLHE40, FTH1, APOL6, TSHZ2, STC2, NRIP3, TBL1X, CXCL8,
CHRM2, ZMIZ1, PHLDA1, TSLP, GALNT12, CXCL3, KIF21B, EHF, IL6, MAP1A, PCK2, CTSL, EHD4, F2RL1, FOXF2, ITGA1, HNMT, NOL4L, SMG1P7, EHD3, ARL6IP6, FAP, GARS1, LPAR1, STRA6,
HRH1, NFKBIZ, DDX60L, CDH13, SLC7A1, FCRL3, FOSL1, ARLN, MMP2, KIAA0408, SIRPB1, PLAU, PTPDC1, ATF3, CCRL2, CLMP, SKIL, TMEM51, ANPEP, P4HA2, AXL, PSAT1, IRAK3, PRDM8, ZEB2,
FST, NLRP3, TRPV2, GPC6, SP100, NT5E, TGFB1I1, SLC22A3, PTGER2, RRAD, BTG1, MLPH, KLF10, SLC1A5, HHEX, SPP1, IRF1, PPP1R15A, CD44, UGCG, CSGALNACT2, EMP1, SH2B3, CSTA, ASNS,
ALDH1L2, KCNQ5, VCAN, TNC, MFAP2, EXT2, PTX3, CHSY3, PLXNA2, JAG1, IRX3, IL33, ATP6V0D2, SLC24A3, LAMC2, CXCL2, DCHS1, NR4A2, DUSP5, TNFRSF1B, ANTXR2, GFOD1, TMEM92, ENO2, IGFN1,
LRRC8C, IGDCC4, UBALD2, APOL3, TNFAIP6, CREB3L1, MYCT1, TMEM158, GALNT3, TNFSF8, NTM, TLE4, SPOCK1, COLGALT1, IER3, C11orf96, ADGRG1, DDIT4, NUDT4, EIF1, DUSP6, ADM2, GPR84, ARHGDIB, ITGB3

Down-regulated or lower (250):
ACADS, ACSS2, ADGRG4, ADI1, AFDN, AFF1, AGFG2, AL078584.1, ALDH1B1, ALDH3A2, ALDH5A1, ANKRD13A, ANKRD29, ANKRD35, ANO2, ANOS1, ANXA3, ANXA8, ANXA8L1, APBA1, ARHGAP32, ARHGEF3, ARHGEF37, ARNT2, ARRDC4,
ASPNAT, ATOSA, ATP10D, AXIN2, BMP4, BMP7, BRINP2, C10orf67, C11orf52, CA11, CADM4, CALB2, CALCOCO1, CARMIL1, CCDC69, CDH8, CELF2, CEP164P1, CES5AP1, CGN, CH507-9B2.1, CHP1, CLCN5, CLDN15, CLSTN2,
CMYA5, CNGB1, CNKSR2, COBL, COL26A1, COL4A5, COL8A1, COLEC10, COLGALT2, CPB1, CTNNAL1, CXADR, CYFIP2, CYP17A1, DAB2, DHCR24, DSC3, EEF1A2, EEF1DP3, ENPP1, ENPP5, EPB41L5, EPHB6, ERICH5, ESYT3,
EZR, FAM110B, FAM110C, FAM3C, FAXDC2, FBXO2, FGF9, FILIP1L, FLRT3, FLT3, FOXO4, FRY, GABRA5, GABRB3, GAD1, GCNT2, GCNT4, GHR, GPR37, GRB7, GREB1L, GSDMA, HBE1, HEPACAM, HHIP,
HMGCS1, HOGA1, HOOK1, HSBP1L1, HSD3B1, HSPB7, HSPB8, IGFL2, IGFL3, IGSF9, ILDR2, IRAG1, ITGA7, ITIH3, ITM2A, JPH1, KANK1, KAT2B, KCNA4, KCNB1, KDM6A, KDR, KIF1B, KLHL31, LAMB4,
LATS2, LITAF, LMOD1, LONRF2, LRATD2, LRP2, LRRC1, LRRC32, LRRN4CL, MAGI1, MANSC1, MAOA, MATCAP2, MBP, MGAT4C, MID1, MMP15, MMP24, MOSPD2, MST1, MT1F, MT1G, MT1H, MT1M, MT1X,
MYCN, NABP1, NEK5, NIPAL2, NOAZFP, NOX1, NPHS1, OCLN, ORMDL3, OSBP2, OSBPL3, OTOG, PALD1, PAMR1, PATJ, PCDHA2, PCMTD2, PDE5A, PDZK1IP1, PHACTR1, PHKB, PHLDB2, PHTF2, PIK3CD, PIP5K1B,
PPFIBP2, PPME1, PPP1R9A, PSG9, PSMD3, PTGER3, PTPN13, PXYLP1, RAB11FIP1, RAB7B, RBFOX1, RBP7, RCAN2, REEP1, RETREG1, RGS5, RGS7BP, RHOBTB1, RIMKLB, RMND5A, RPS6KA3, RSRP1, SALL2, SAMD12, SASH1,
SBSPON, SCD5, SEL1L2, SEL1L3, SERTM1, SHTN1, SLAIN1, SLC22A5, SLC27A2, SLC30A2, SLC46A1, SLC7A7, SMPDL3B, SMTNL2, SOCS2, SORT1, SPANXB1, SPANXN1, SPNS2, SPR, SPTB, ST6GALNAC3, STAP2, STK33, STOX2,
STRBP, SYNPO2L, SYT16, TBCK, TCF21, TENM3, THBD, TM7SF2, TMEM151A, TMEM170B, TMEM178B, TMEM97, TMEM98, TPD52L1, TSPAN3, TUBB4A, TXNIP, USP2, VGLL3, WNT2B, WWC1, WWC2, YPEL2, ZDHHC8BP, ZFHX2
